Organism: Homo sapiens
Source: Harmonizome dataset LINCS L1000 CMAP Chemical Perturbation Consensus Signatures
Set type: small molecule perturbation
Association: gene-small molecule associations by differential expression of gene following small molecule perturbation
Measurement: gene expression by L1000 assay

Increased expression (132):
- CASP2 (caspase 2)
- PDE6B (phosphodiesterase 6B)
- NFKBIB (NFKB inhibitor beta)
- AKAP3 (A-kinase anchoring protein 3)
- FDPS (farnesyl diphosphate synthase)
- INSIG1 (insulin induced gene 1)
- OR10H3 (olfactory receptor family 10 subfamily H member 3)
- TSPO2 (translocator protein 2)
- MSMO1 (methylsterol monooxygenase 1)
- CETN1 (centrin 1)
- P4HA2 (prolyl 4-hydroxylase subunit alpha 2)
- CNR2 (cannabinoid receptor 2)
- MAP7 (microtubule associated protein 7)
- PMFBP1 (polyamine modulated factor 1 binding protein 1)
- FST (follistatin)
- SCD (stearoyl-CoA desaturase)
- YWHAH-AS1 (YWHAH antisense RNA 1)
- CCDC33 (coiled-coil domain containing 33)
- DHCR7 (7-dehydrocholesterol reductase)
- SQLE (squalene epoxidase)
- MVK (mevalonate kinase)
- FNDC11 (fibronectin type III domain containing 11)
- SREBF2 (sterol regulatory element binding transcription factor 2)
- LSS (lanosterol synthase)
- H2AP (H2A.P histone)
- CYP51A1 (cytochrome P450 family 51 subfamily A member 1)
- GRK4 (G protein-coupled receptor kinase 4)
- KANSL3 (KAT8 regulatory NSL complex subunit 3)
- GLB1 (galactosidase beta 1)
- RNF123 (ring finger protein 123)
- KIR2DS4 (killer cell immunoglobulin like receptor, two Ig domains and short cytoplasmic tail 4 (gene/pseudogene))
- ASCL3 (achaete-scute family bHLH transcription factor 3)
- SMCP (sperm mitochondria associated cysteine rich protein)
- TMPRSS6 (transmembrane serine protease 6)
- DRD2 (dopamine receptor D2)
- DOCK5 (dedicator of cytokinesis 5)
- LINC00623 (long independently transcribed non-coding RNA 623)
- IPO13 (importin 13)
- AVPR2 (arginine vasopressin receptor 2)
- TCP11 (t-complex 11)
- PRRG3 (proline rich and Gla domain 3)
- QDPR (quinoid dihydropteridine reductase)
- SSTR4 (somatostatin receptor 4)
- DCAF4 (DDB1 and CUL4 associated factor 4)
- FADS1 (fatty acid desaturase 1)
- OR10J1 (olfactory receptor family 10 subfamily J member 1)
- PCYT2 (phosphate cytidylyltransferase 2, ethanolamine)
- MS4A5 (membrane spanning 4-domains A5)
- IDI1 (isopentenyl-diphosphate delta isomerase 1)
- SLC1A3 (solute carrier family 1 member 3)
- MTMR1 (myotubularin related protein 1)
- CDON (cell adhesion associated, oncogene regulated)
- SLC5A2 (solute carrier family 5 member 2)
- CCDC177 (coiled-coil domain containing 177)
- GRM2 (glutamate metabotropic receptor 2)
- DHCR24 (24-dehydrocholesterol reductase)
- CARS2 (cysteinyl-tRNA synthetase 2, mitochondrial)
- SH2D3C (SH2 domain containing 3C)
- HMGCS1 (3-hydroxy-3-methylglutaryl-CoA synthase 1)
- NSDHL (NAD(P) dependent 3-beta-hydroxysteroid dehydrogenase NSDHL)
- TAF1 (TATA-box binding protein associated factor 1)
- ERG28 (ergosterol biosynthesis 28 homolog)
- P4HA1 (prolyl 4-hydroxylase subunit alpha 1)
- OSBPL3 (oxysterol binding protein like 3)
- RNF141 (ring finger protein 141)
- RPL10L (ribosomal protein L10 like)
- LINC00574 (long independently transcribed non-coding RNA 574)
- MECP2 (methyl-CpG binding protein 2)
- UTY (ubiquitously transcribed tetratricopeptide repeat containing, Y-linked)
- TTYH1 (tweety family member 1)
- RGS14 (regulator of G protein signaling 14)
- ADAM20 (ADAM metallopeptidase domain 20)
- INCENP (inner centromere protein)
- IRAG2 (inositol 1,4,5-triphosphate receptor associated 2)
- DNAH9 (dynein axonemal heavy chain 9)
- PAX1 (paired box 1)
- LYZL6 (lysozyme like 6)
- OR12D3 (olfactory receptor family 12 subfamily D member 3)
- PLEKHA2 (pleckstrin homology domain containing A2)
- FDFT1 (farnesyl-diphosphate farnesyltransferase 1)
- CAPZA1 (capping actin protein of muscle Z-line subunit alpha 1)
- PLCB2 (phospholipase C beta 2)
- SLC38A7 (solute carrier family 38 member 7)
- SLC22A14 (solute carrier family 22 member 14)
- GTPBP3 (GTP binding protein 3, mitochondrial)
- CTNNB1 (catenin beta 1)
- LOXL3 (lysyl oxidase like 3)
- POTEKP (POTE ankyrin domain family member K, pseudogene)
- ANKRD13C-DT (ANKRD13C divergent transcript)
- TBC1D9B (TBC1 domain family member 9B)
- TRPC2 (transient receptor potential cation channel subfamily C member 2 (pseudogene))
- LDLR (low density lipoprotein receptor)
- CXCR1 (C-X-C motif chemokine receptor 1)
- TRPV5 (transient receptor potential cation channel subfamily V member 5)
- SIPA1L1 (signal induced proliferation associated 1 like 1)
- CLDN11 (claudin 11)
- CORO2B (coronin 2B)
- FAM76A (family with sequence similarity 76 member A)
- SWAP70 (switching B cell complex subunit SWAP70)
- SLC13A3 (solute carrier family 13 member 3)
- TUBB3 (tubulin beta 3 class III)
- PRRC2B (proline rich coiled-coil 2B)
- PIK3R5 (phosphoinositide-3-kinase regulatory subunit 5)
- PORCN (porcupine O-acyltransferase)
- HERC3 (HECT and RLD domain containing E3 ubiquitin protein ligase 3)
- RPS5 (ribosomal protein S5)
- CHRM4 (cholinergic receptor muscarinic 4)
- PSG6 (pregnancy specific beta-1-glycoprotein 6)
- APOM (apolipoprotein M)
- SNAP25 (synaptosome associated protein 25)
- NAXD (NAD(P)HX dehydratase)
- HMGB3 (high mobility group box 3)
- OR2H1 (olfactory receptor family 2 subfamily H member 1)
- MED31 (mediator complex subunit 31)
- FRMD8 (FERM domain containing 8)
- PRDX4 (peroxiredoxin 4)
- USP9Y (ubiquitin specific peptidase 9 Y-linked)
- TSNAXIP1 (translin associated factor X interacting protein 1)
- REL (REL proto-oncogene, NF-kB subunit)
- HOXC5 (homeobox C5)
- MTMR3 (myotubularin related protein 3)
- GRAMD1B (GRAM domain containing 1B)
- OR6A2 (olfactory receptor family 6 subfamily A member 2)
- NIPAL3 (NIPA like domain containing 3)
- PGAP4 (post-GPI attachment to proteins GalNAc transferase 4)
- TAAR5 (trace amine associated receptor 5)
- ZMYND10 (zinc finger MYND-type containing 10)
- GTPBP1 (GTP binding protein 1)
- ZNF528 (zinc finger protein 528)
- TOM1 (target of myb1 membrane trafficking protein)
- SLC35G2 (solute carrier family 35 member G2)
- STAG3 (STAG3 cohesin complex component)

Decreased expression (69):
TARBP1 IGF2BP1 ZNF646 LAMA1 LRPPRC PPFIBP2 THSD7A DLD ADGRL3 HCP5 TNFRSF21 HUNK ITIH5 PRP4K PRKAA2 CNPY4 PROCR MPDZ MNAT1 ABCA11P LPAR6 UQCRFS1 MPPED2 CEP290 CSAD
MYL10 MCCC1 NFIB PLCE1 NUDT13 NFE2L3 PTGER3 BLTP3B TUBG2 NOX4 CNGB1 AOC3 ARMCX4 REPIN1 CXCR6 FABP2 SMIM2 WDR33 ECHDC2 PGAP1 PHB2 DYNC2LI1 MAGEB3 NME3 TMEM186
MROH9 KIF2A CHRDL1 POLH SIX1 CDKN2B CDKN2C POLR2I SBSPON KLK3 VTI1B ISCU PMPCB ZNF133 LOC730101 NUP43 ADAMTSL3 C8orf44 NDUFA10

Gene set: BRD-K79982586
